Set: HDAC5
Species: Homo sapiens
Database: Harmonizome dataset CM4AI KOLF21J CRISPRi Gene Perturbation Atlas
Description: histone deacetylase 5. Histones play a critical role in transcriptional regulation, cell cycle progression, and developmental events. Histone acetylation/deacetylation alters chromosome structure and affects transcription factor access to DNA. The protein encoded by this gene belongs to the class II histone deacetylase/acuc/apha family. It possesses histone deacetylase activity and represses transcription when tethered to a promoter. It coimmunoprecipitates only with HDAC3 family member and might form multicomplex proteins. It also interacts with myocyte enhancer factor-2 (MEF2) proteins, resulting in repression of MEF2-dependent genes. This gene is thought to be associated with colon cancer. Two transcript variants encoding different isoforms have been found for this gene. [provided by RefSeq, Jul 2008] (NCBI Entrez Gene Database, 10014)
Set type: gene perturbation
Association: gene-gene perturbation associations by differential expression of gene A following perturbation of gene B
Measurement: gene expression by RNA-seq

Increased expression (231):
ELAVL4, PLIN1, SCGB3A1, FABP1, FGL2, CRB1, PRSS41, HES7, GSTM5, CCL5, ELSPBP1, HEATR9, VTN, HHEX, SPDYE6, CFHR5, CFHR3, FOLR1, SLC6A19, CD5, PDE6C, PARP3, CARD16, TMEM100, PAX2,
SLC28A2, CD68, GNG13, WNT8B, GNRH2, KRT77, PRDM12, LGALS2, AIPL1, THEMIS, UBA7, TNFRSF9, PAX6, SULT1A4, OPRL1, DIRAS2, TRIM77, TCAF2, SLC39A5, C16orf82, OTUD6A, THRSP, SLC22A9, CIROZ, TEX55,
BNIP5, BICDL1, DNAI7, GMCL2, ANGPTL8, STING1, ALDOB, TRAPPC3L, PNLIPRP3, TMEM270, MEIOSIN, DRC5, C3orf85, SPEGNB, ADAMTSL4-AS2, NHERF4, CD8B2, CTXND1, H4C14, AKAIN1, MAJIN, KRT83, SPATA31C1, CDKN2A, CCR8,
CSNK2A2IP, GDF10, TMEM236, CATSPERD, VSX2, PCDHB10, RAB44, RLBP1, CLDN22, C7orf57, PKD2L1, SLC2A5, WDR64, CYLC1, FOXC1, WNT16, C10orf53, OR7D2, TAS1R3, VCX3A, LOC390937, ZSCAN4, TAS2R50, INHA, OLFML1,
CALHM1, SPINK9, CPA5, APOC3, HUS1B, IL36R, ANKRD63, QNG1, NIM1K, SOWAHA, CNTF, SUPT20HL2, OTC, PIH1D2, CRYBB2, CXCR5, CXCR2, IRGM, C22orf42, B4GALNT2, INSM1, MOS, QRFP, C1orf105, GPRC6A,
NPY2R, ZNF835, GOLGA8T, ITGB2, CTXN2, SERP2, LMOD2, MUC16, SERPINA5, OR10H5, RGCC, ZFP92, GSC2, ZC3H11D, CSTA, OR1G1, NUTM2G, POU3F2, TIMP2, PSORS1C1, SLC7A4, PMCH, DHX37, VWC2L, FOXP3,
C4BPA, HTR4, FAM114A1, DHX35, PCDHGA12, ADAM29, SHISA3, GCSAML, CIDEA, KRT14, IRX4, HES2, ARHGAP20, CCL27, EPHB3, PLPPR2, PTPN13, CYP3A7, TEX2, ARHGDIA, ACVR2A, SKIDA1, CRAMP1, HEATR3, QRICH2,
JUP, NOX4, ESYT1, MEGF8, OR52N2, JCAD, MICOS13, IGSF23, BOK, IFT81, APLN, SPAG1, CCDC174, MUC20, CHST4, NFE2, H3C4, EHD2, SRD5A1, CLTRN, POLDIP2, IPCEF1, MCL1, ALDH3A2, ATAD2B,
ZNF84, ZC4H2, ELOVL4, DACH1, DDX52, PNPLA6, ATR, PROKR2, EP300, SHQ1, RAP1GDS1, MCTS1, NIT1, COL4A1, GPATCH8, EID3, FLAD1, PKIB, XPA, MBOAT2, HMX2, CDC50A, GDF15, RBPMS, FBXO48,
TIPIN, DACT1, PNPLA4, XBP1, SERPINI1, CHMP1A

Decreased expression (131):
WDR91, MEGF10-DT, NPNT, RALB, SFRP5, RP1L1, ABCB7, LRG1, CEP20, ASB16, MAGEA4, FGF16, GAB2, E4F1, PIMREG, PTGES, GPR37, TICAM1, LY6G5C, LEF1, FRMPD2, MT1M, SCN7A, SLC12A3, EXOC6B,
LIX1, ACOT1, C3orf80, TRPV6, OSGIN1, BHLHE40, SLC26A7, ITGAL, DIO1, CENPI, ELF4, KDM3B, FXYD2, ZNF98, SERPIND1, NHLH1, REP15, CA5A, MINAR2, TF, SHISA8, COL17A1, PLCZ1, SPEF1, DND1,
HTR3E, CALR3, BAIAP3, EBF3, SERPINB8, BLNK, GREP1, KLHL6, FAM222A, GLOD5, ENTPD2, FNDC11, ICOSLG, DUSP28, SEPTIN5, SEZ6, DAAM1, DRAXIN, SHROOM1, MYO18B, TMED6, BARX1, BRIP1, JAK2, NOC3L,
METAP1D, NUBP1, STIMATE, SLC4A5, HSD17B11, PPP1R12B, RGS6, NSD2, ZNF92, RGS5, SAMTOR, NLK, L2HGDH, ATP5MC3, DIS3L2, EGLN2, MTIF3, GPS2, POLR3B, ELMO2, GNB4, TSPEAR, DAZAP1, OMA1, GFUS,
RASL11B, KIF1B, PEX19, VPS35, ATP1A1, TSC22D3, XK, DUS3L, ARFIP1, GNB3, NMNAT1, CFAP90, OAS3, DCP2, TSC1, C12orf76, DISP3, MPHOSPH10, ADRA1D, SRRM5, RAB23, OLFML2B, ESCO2, TNNT2, SYNE4,
LRRC51, KDM4D, CR1, WWP1, AFMID, AP1G1
